Organism: Homo sapiens
Source: Enrichr library L1000 Kinase and GPCR Perturbations
Set type: genes differentially expressed after knockdown, knockout, mutation or overexpression of the named gene
Resource: https://clue.io/

Up-regulated or higher (300):
ABHD6, ABI2, ABO, ACOXL, ACTL7B, ADAMTS8, ADCY9, ADGRE3, ADRA1A, AGTR2, AKAP4, ANGPTL8, ANKH, AOC4P, AP4S1, ARID1A, ASIC2, ATN1, ATP8B2, AURKB, AVIL, AXIN1, B9D1, BAD, BBS7,
BIN3-IT1, BOK, BRAP, BTG1, BUB1B, C2CD2, C5, C8orf44, CA5A, CACNA1G, CARMIL1, CASP9, CCT5, CDK13, CEACAM4, CEP104, CEP152, CEP192, CEP295, CFAP43, CFAP44, CHRNA1, CLOCK, CNNM1, CNOT4,
CNTLN, COL4A3, COL6A2, COMT, COQ6, COQ8B, CPLX2, CRHR1, CRYBB2P1, CTDSPL, CXCL6, DCAF10, DCUN1D2, DDX4, DECR1, DHODH, DHX35, DMC1, DNAAF8, DNAJC28, DOHH, DOP1A, DPYSL4, DRD5, DUX1,
EFCAB6, EN1, ERC1, ERCC2, EYA3, FAAP24, FAM106A, FAM13C, FAM215A, FAM66D, FBXO24, FBXW4P1, FCF1, FETUB, FGF12, FGF9, FLJ11292, FLJ11710, FLT4, FZR1, GALR2, GARNL3, GATB, GDNF, GNAO1,
GNL3LP1, GP1BB, GPLD1, GPR39, GRK4, GRM7, GTF2H3, H2BC3, H3-4, H4C13, HERC6, HGC6.3, HIC1, HIF1A, HIP1R, HNF1A, HOOK2, HOPX, HSF2BP, ICMT, IER3IP1, IGLV6-57, INPP5J, INTS3, IPO9,
ITGB1, ITM2B, ITPK1, KAZN, KCNMB3, KCNQ4, KDM8, KLHL1, KLHL29, KLRA1P, KPNA5, LAMB3, LAMC2, LDHB, LGALS3, LOC100130741, LOC100287483, LOC257152, LRCH1, LRRC42, LTB4R2, MAGEB3, MAGIX, MAGOHB, MAMLD1,
MAPK11, MBTD1, MC2R, MCF2, MEF2D, MEG3, METTL4, MGP, MMP1, MRPS11, MSH3, MTRF1L, MYF5, MYT1, NAT8B, NEU2, NEUROG3, NHERF4, NIPAL3, NISCH, NLGN1, NMUR1, NOL10, NOP14-AS1, NPHP1,
NPHP4, NPTX2, NSG1, NT5M, NXF2, OR7A10, OSBPL10, OVOL2, P2RX3, P2RY10, PARVA, PCDH1, PCDH11Y, PCDHA2, PCDHB17P, PCDHGA11, PCNX1, PCYT1B, PDLIM4, PEX16, PGP, PHEX, PHF14, PIK3R3, PKDREJ,
PKNOX1, PLA2R1, PLCB3, PLSCR1, POLH, POLM, PPIAL4A, PRKAG2, PRND, PRO2012, PRODH, PRPF31, PRRC2A, PSORS1C1, PTCD2, PTDSS2, PTHLH, RAB11FIP3, RAB2A, RAB9BP1, RAD21L1, RAG2, RANBP1, RAPSN, RBMXL2,
RFX3, RHBDL1, RIMS2, RPGR, S100A6, SCAND2P, SCN9A, SDK2, SGTA, SH2D1A, SIK2, SIRT3, SLC12A6, SLC23A2, SLC24A1, SLC2A9, SLC30A5, SLC43A1, SLC5A12, SNCB, SNRPN, SNX24, SOBP, SOX1, SPAG8,
SPATA31C2, SPATA31F2P, SPTB, SSTR1, SSTR5, SUPT5H, SUPT7L, TAF7L, TAOK2, TAS2R10, TBC1D22B, TBKBP1, TCF25, TCP11, TECPR2, TEDAR, TEX12, TLX1, TMEM94, TMLHE, TMSB4Y, TNNI2, TNP1, TONSL, TREX2,
TRMT2A, TRPA1, TRPC3, TRPC5, USE1, VCPIP1, VIM, VPS54, WDFY3, YIPF1, YIPF6, ZBBX, ZCCHC14, ZCWPW1, ZFHX3, ZFR2, ZMYND10, ZNF205, ZNF473, ZNF75D, ZNF76, ZNF79, ZNF821, ZNF839, ZNF84

Down-regulated or lower (299):
COL19A1, WDR55, TRAFD1, CDKL5, RBMX, HMG20B, DNM2, RPS3A, MEN1, H1-6, ASAP3, LRRC61, KRT37, HTRA2, CDC20, MCHR1, A4GNT, NAA11, INE1, OPRM1, RPL9, AKAP5, GPATCH3, LOC100131825, UBA7,
CRYGB, NAGLU, KISS1, EIF3J, SLC7A8, GTF2B, TMEM143, PMS2P1, HS1BP3, CDKN2A-AS1, HMGCS1, RPL3, SQSTM1, RGSL1, RPL12, RPS10, F12, ZNF174, AVP, PRKN, LOC145678, GPR135, LGALS13, CDK2, LOC100506571,
PHLDB1, NLE1, ONECUT2, ZNF280A, ATP6AP2, PCNA, SMURF1, ZNF408, CENPS, FOXRED2, POMT1, BMP8B, EHMT1, RNF122, RCL1, ABRAXAS2, PRMT2IP, CAMK4, GTF2A2, CSTF2, ZNF460, HPS6, HABP4, PYCR3, PSMB6,
TCF20, EP300, RABL6, RPLP1, PTPRG, OR2S2, NDUFB6, ZNF384, MYCBP2, UBOX5, OR1D2, PNLIPRP1, SLC16A5, GTF3C5, LRRC37BP1, THRAP3, CD58, HMGXB3, PAPPA2, USP19, DEGS1, OCLM, CACNG1, CNGB3, ADPRH,
ZNF143, ZNF324B, FAM234B, BTBD18, MLL4, TOP3A, RPS6, CTSL, SLC4A2, RPS20, ATAD5, CPA1, LHPP, RPL13A, OR5I1, SLC45A2, RPS12, ERMP1, XCR1, HCG4B, SPOUT1, OR1G1, LIMD1, DUSP3, DDX47,
PDS5A, SUOX, PCSK6, FGF16, HGH1, CCDC198, PCBP1, MAP6D1, SLC35F6, OR1A1, ZMIZ1, LOC100129648, ABHD14A, TADA2A, KIR3DX1, KLF15, RPL32, SLC22A6, BEND5, PEAK1, GABRQ, SLC5A4, DCX, KIF5C, ASIC1,
SAR1A, ZNF219, IHH, RPS15, OR1E1, TRAF2, MAPK8, GJA1, ARNT2, RPL18, DNM1, DOC2B, PUS7L, P2RX2, CEP55, CCDC85B, NDUFA9, NSD1, BRD7P3, GEMIN8, CABP5, NUP88, BMAL2, MMADHC, MKS1,
GPR107, RPLP0, STOML2, KRT35, NCOR1, ODAD2, TBC1D13, NKRF, TMEM109, RAE1, TK1, PHF8, LAT2, SPOCK1, IFNA10, OSTM1, AAAS, TCP10L3, CCDC28B, ARK2N, RPL19, EEF1A1, TBR1, ZNF33B, PLA2G4A,
CAMK2A, NIN, SVEP1, FIRRM, KHK, SAGE1, OTULINL, LILRA1, BMP10, KRT38, ZNF282, MC3R, REG1CP, LIG3, SF3B2, GJB3, GIPR, ADAM17, DGCR11, MTA2, B3GALT4, TFIP11, TRPM8, C2orf42, MAT2A,
TSPY1, API5, RPS24, FHL3, VDAC1, TFAP4, RPS18, TOGARAM1, CCNB1, GAGE1, ADIPOR1, ASTE1, OXA1L, RPL7A, RPL27, GALNT11, SLC22A2, RPS15A, ACTG1, SSBP1, TROAP, NENF, GDE1, TMEM106C, PLA2G2E,
NPPA, ELF2, PACC1, MSRB2, DIPK1A, RPS27, PDE6A, SMTN, GPRIN2, MIER2, RDH8, FOXN1, MED31, CACNA1I, RRP12, KCNQ3, HTR1D, CLCN1, PSMD7, ZNF221, GABRR2, EMILIN2, RREB1, TYW2, ENDOU,
PIK3R4, PIAS1, KLF12, SHB, OR10J1, FBXW10B, LINC00474, TAF6L, TNPO3, CRHR2, OCM2, SLC22A14, TMC7, ATP13A3, BTK, RPS4X, ZNF215, ZNF197, SDHA, NECTIN1, THTPA, HTR6, DEFA4, MSH4

Gene list: CDK2 knockdown 96h A375
